Organism: Homo sapiens
Source: Harmonizome dataset NIBR DRUG-seq U2OS MoA Box Gene Expression Profiles
Set type: drug perturbation
Association: gene-drug perturbation associations by differential expression of gene following drug perturbation
Measurement: gene expression by RNA-seq

Increased expression (5):
RHOG, MRPS11, PPDPF, CFAP65, SF3B6

Decreased expression (10):
SMARCC2, MAEA, DUSP28, PCNX3, NAGLU, SRXN1, MLXIP, GPM6A, WDR55, JRK

Gene list: BE-29-HA72_0.01uM
Dose=0.01uM, Ifosfamide (Novartis, 3690)
Link: https://pubchem.ncbi.nlm.nih.gov/compound/3690
